Organism: Homo sapiens
Source: CM4AI KOLF21J CRISPRi Gene Perturbation Atlas, Harmonizome

Up-regulated genes (236):
SHOX2, PSG9, ZNF726, DUSP13B, LRRK2, NPW, PLPP3, TENT5D, SLC22A24, KLF18, IFITM10, GET4, LRRC10B, OAF, TNFRSF9, CLRN1, PAPOLB, SCT, TMEM238L, H4C4, SVEP1, STAP2, HRH4, H2BC1, CAPNS2,
CD8B, PLGLB1, RPP14, H2BW2, MAGEC3, ATCAY, FAM25A, SPRN, CIMAP1D, CLDN18, CCDC60, PPP1R37, SLC15A5, VAX2, SYT15B, TLDC2, SPP2, GFI1, NAA11, HAPLN2, IL12A, CCDC152, VCX3A, OR13A1, NUTM2G,
CLDN2, ARTN, SLC17A1, RBM10, SOSTDC1, LGSN, NTMT1, ODF2L, ITGAD, RPS11, B4GALNT1, PTGDR, TOGARAM2, ZC3H11D, C3orf22, MBOAT7, LRRTM3, NQO2, DDA1, TMEFF2, MEIG1, FABP4, GJB1, NPIPB15, AVPR1A,
GMFG, THOC1, APOE, MUSK, SPAG5, GML, GJA5, TAB3, OR4D2, C4BPA, MEIS1, SELENOM, VTCN1, GDF11, MYPN, OTUD6A, GOLT1A, ENTHD1, PKP1, FAM156A, DLAT, HEATR9, OR8D4, TMEM52B, GPR83,
TMPRSS6, A1CF, AGTR1, PCK2, SULT1B1, NELL2, FBXW7, SCN3A, SMCO1, FRG1, MYF6, AAAS, ARPC1B, PRG4, CHML, RERGL, RD3, CENPS, SLC25A33, KIF23, ENTPD8, MOK, SLC8B1, PRELID3A, ZNF436,
LYZL1, GOLGA6B, SLC22A13, DNMT3L, FBXO40, C1QTNF9B, NCAM1, IKBIP, ICA1, NCAN, PARD6G, NUCLEOLIN, NOS2, CDH19, HK3, LY6L, PXDC1, SPEGNB, GRIN2C, C20orf204, SST, SCN10A, POU2F1, CACNA2D4, ZNF541,
SQOR, NVL, IKZF1, TNFSF10, LGALS2, SLC7A14, NDUFAF8, RASSF10, CHRFAM7A, FRMPD1, IDUA, CCL5, PCDHGA11, ZMYND19, SLC36A2, CXCR2, CALML5, SCIMP, MAEL, CERS3, PRSS51, NCKAP1L, MCHR2, SHISA8, FARP1,
TRIM16, MATN2, TOMM7, TAMALIN, H3-7, C1orf141, TP63, OR52E4, SLC10A3, COPZ1, SLC39A4, CCDC38, PTX3, ZNF556, FMR1NB, PRM1, H3-5, CAPN9, RGS11, NCKAP5L, CRACDL, TRH, IL31RA, WNT9B, ELN,
AS3MT, TTC24, PTGER4, CFAP99, TNNI1, NRGN, TOMM40L, DLG1, TRIM58, TPPP2, PAX6, UGT3A1, TG, GYS2, CTXND1, SPSB1, MYOM3, OAS3, GOLGA7B, F11, CLNK, WEE2, OCRL, FCGR2A, STMN4,
GALNT5, CCN5, INSRR, TOMM22, TMEM72, ITK, INSM1, TXLNB, ZNF282, SNX18, ERICH4

Silenced gene: NR4A1
